Organism: Homo sapiens
Source: Enrichr library LINCS L1000 Chem Pert
Set type: genes differentially expressed after treatment with a drug or compound
Resource: https://clue.io/

Up-regulated or higher (38):
- BCL6 (BCL6 transcription repressor)
- SYNGR3 (synaptogyrin 3)
- CA12 (carbonic anhydrase 12)
- S100A9 (S100 calcium binding protein A9)
- PSAP (prosaposin)
- RGS2 (regulator of G protein signaling 2)
- GPM6B (glycoprotein M6B)
- HSPB8 (heat shock protein family B (small) member 8)
- TMEM45A (transmembrane protein 45A)
- MEIS2 (Meis homeobox 2)
- FGL2 (fibrinogen like 2)
- TSC22D3 (TSC22 domain family member 3)
- CX3CR1 (C-X3-C motif chemokine receptor 1)
- PLBD1 (phospholipase B domain containing 1)
- DUSP1 (dual specificity phosphatase 1)
- RAB11FIP1 (RAB11 family interacting protein 1)
- P4HTM (prolyl 4-hydroxylase, transmembrane)
- CLU (clusterin)
- TLE1 (TLE family member 1, transcriptional corepressor)
- HSPA2 (heat shock protein family A (Hsp70) member 2)
- QPRT (quinolinate phosphoribosyltransferase)
- RNASET2 (ribonuclease T2)
- ID3 (inhibitor of DNA binding 3)
- SERPINA1 (serpin family A member 1)
- ABCG1 (ATP binding cassette subfamily G member 1)
- OSR2 (odd-skipped related transciption factor 2)
- ID2 (inhibitor of DNA binding 2)
- PAPSS2 (3'-phosphoadenosine 5'-phosphosulfate synthase 2)
- MATN2 (matrilin 2)
- VAV3 (vav guanine nucleotide exchange factor 3)
- MFAP3L (microfibril associated protein 3 like)
- NEBL (nebulette)
- CD14 (CD14 molecule)
- PCDH9 (protocadherin 9)
- TCF4 (transcription factor 4)
- C1QB (complement C1q B chain)
- NRCAM (neuronal cell adhesion molecule)
- WASHC4 (WASH complex subunit 4)

Down-regulated or lower (63):
- ALDH1A3 (aldehyde dehydrogenase 1 family member A3)
- CALD1 (caldesmon 1)
- CCL20 (C-C motif chemokine ligand 20)
- MAP4K4 (mitogen-activated protein kinase kinase kinase kinase 4)
- ETV5 (ETS variant transcription factor 5)
- HES1 (hes family bHLH transcription factor 1)
- EPHA2 (EPH receptor A2)
- ANPEP (alanyl aminopeptidase, membrane)
- SPRY4 (sprouty RTK signaling antagonist 4)
- TGFA (transforming growth factor alpha)
- ARHGEF2 (Rho/Rac guanine nucleotide exchange factor 2)
- FHL1 (four and a half LIM domains 1)
- MET (MET proto-oncogene, receptor tyrosine kinase)
- ITGA6 (integrin subunit alpha 6)
- EMP1 (epithelial membrane protein 1)
- F2RL1 (F2R like trypsin receptor 1)
- ZDHHC6 (zDHHC palmitoyltransferase 6)
- SPINK2 (serine peptidase inhibitor Kazal type 2)
- CXCL1 (C-X-C motif chemokine ligand 1)
- DUSP6 (dual specificity phosphatase 6)
- PHLDA1 (pleckstrin homology like domain family A member 1)
- SMURF2 (SMAD specific E3 ubiquitin protein ligase 2)
- LIF (LIF interleukin 6 family cytokine)
- FHL2 (four and a half LIM domains 2)
- TRIB2 (tribbles pseudokinase 2)
- MYC (MYC proto-oncogene, bHLH transcription factor)
- TM4SF1 (transmembrane 4 L six family member 1)
- EGR1 (early growth response 1)
- XIST (X inactive specific transcript)
- EGR3 (early growth response 3)
- SLC35F2 (solute carrier family 35 member F2)
- KCNJ2 (potassium inwardly rectifying channel subfamily J member 2)
- RNASE1 (ribonuclease A family member 1, pancreatic)
- HMGA2 (high mobility group AT-hook 2)
- PTHLH (parathyroid hormone like hormone)
- DUSP5 (dual specificity phosphatase 5)
- HBEGF (heparin binding EGF like growth factor)
- CAB39 (calcium binding protein 39)
- IGFBP6 (insulin like growth factor binding protein 6)
- BAG3 (BAG cochaperone 3)
- IER2 (immediate early response 2)
- SPRY2 (sprouty RTK signaling antagonist 2)
- ODC1 (ornithine decarboxylase 1)
- PDGFRA (platelet derived growth factor receptor alpha)
- ANXA1 (annexin A1)
- PLAT (plasminogen activator, tissue type)
- PHLDA2 (pleckstrin homology like domain family A member 2)
- MAFF (MAF bZIP transcription factor F)
- DUSP4 (dual specificity phosphatase 4)
- IARS2 (isoleucyl-tRNA synthetase 2, mitochondrial)
- GEM (GTP binding protein overexpressed in skeletal muscle)
- CEACAM6 (CEA cell adhesion molecule 6)
- LGALS1 (galectin 1)
- FOSL1 (FOS like 1, AP-1 transcription factor subunit)
- SOX9 (SRY-box transcription factor 9)
- EREG (epiregulin)
- HNMT (histamine N-methyltransferase)
- TGFBR2 (transforming growth factor beta receptor 2)
- IER3 (immediate early response 3)
- STX1A (syntaxin 1A)
- ADORA2B (adenosine A2b receptor)
- VIM (vimentin)
- ADD3 (adducin 3)

Gene set: LJP005 MCF10A 3H-PD-0325901-3.33
